Organism: Homo sapiens
Source: Enrichr library RNAseq Automatic GEO Signatures Human
Set type: genes differentially expressed between conditions of a GEO RNA-seq study

Up-regulated or higher (249):
CPED1, DNER, CELSR1, ADGRG1, L1CAM, PPARGC1B, FSCN1, COL4A5, KIAA0408, SORCS2, OXTR, MCAM, MTCL3, PANK2, PDE10A, INHBA, DENND2A, EREG, GPR85, SLITRK5, NQO2, AR, DHTKD1, NGFR, SNED1,
PDE8B, TSPAN14, MTARC1, ADAMTS12, RNF24, MGLL, ZNF441, AGAP1, CEMIP2, DIO2, RORB, FRMD3, VAV2, RP11-382A20.3, SEMA3D, CARD10, SLCO3A1, PIK3CG, DSP, TNC, CLMN, LAPTM5, CTDSPL, VIPR1, SLIT2,
WNT5A, COL6A3, LAMA4, ALDH1A3, MPP4, TMEM131L, RMND5A, COL1A1, AKAP12, INHBB, TNFAIP2, EPS8L2, FKBP9P1, HSPA12A, CDH18, APOBEC3F, MARCHF4, ZNF334, SH2B3, LPL, PMEPA1, THRB, ZIC2, CASP4, COL6A2,
SLC16A6, RGS10, GPR158, MMP1, PAK6, FAXC, F13A1, LRIG1, SHH, METRNL, SYT1, ITPA, PPP2R3A, SPECC1, SLC3A2, SNAPC1, BMS1P22, SDC1, PCBP3, SH3PXD2B, SOBP, PLCB1, APOBEC3D, WDR72, SPARC,
KDSR, P3H4, PLIN2, IGSF1, LTBP2, FKBP10, B4GALNT1, SIRAL2, APBA2, GNAI1, COL7A1, PMP22, DCLK1, DZIP1, IRAK1BP1, WASF3, HOXB6, RBM18, RASGRF1, FYN, FAM89A, RIMS2, MRI1, PRR5L, COL4A2,
GALNT9, LRP4, PCOLCE2, CKS2, SPHK1, DGKG, TFAP2C, CD24, RGS4, DRAM1, ST6GALNAC5, FAM20C, TRAF3, PHGDH, PTPRU, CADM1, PFN2, XIRP2, ZCCHC24, HDAC9, DNAJC6, PALM2AKAP2, PLCXD2, AL589743.1, NKD1,
ERCC6, LIMA1, CDCA7, ADAMTS6, RNF182, TENM1, QRICH2, NPM1P50, RORA, MRPS11, PABPC4L, RAP1GAP2, MSI2, SYT16, PDE1C, AP3S2, IL11, PTGFR, BLM, SORBS2, APBB1IP, TPM1, MRPS26, TBC1D2B, GATD1,
SLC25A36, APOL6, SH3BP5, SLC4A4, SERPINB5, NPM1P33, LGR6, VDR, DUXAP9, CHRDL1, CASP1, VEPH1, RLIG1, ALPK2, CDK1, THSD4, GOPC, RFC3, IGSF3, PLXDC2, PSMF1, NAB1, ENOX1, APOBEC3G, NEDD4L,
FMO3, PPARG, TUBB6, COL6A1, POU3F2, COL27A1, TMEM18, LCP1, SLC16A2, TMEM242, PRRG4, SPOCK1, IL7R, FBLN1, DSE, TMTC1, QPCT, SH3TC2, ZEB2, LYPD1, DSC2, COL5A1, CRTC3, SNTB1, MAGEB2,
TGFBI, GREB1L, NTRK2, SAP30L, CSNK2A1, OVCH2, STC1, SLC7A5, PTPRN2, RCCD1, TLR4, PHLDB2, ATP8B1, SRGN, PSG4, GFPT2, SNAP25, DTNA, NBEAP3, AC011043.1, CDH4, MSX2, FBXL7, SAMD12

Down-regulated or lower (250):
AASS, ABRAXAS1, ADGRF1, AFAP1L2, AFDN, AHNAK2, ALG9, AMOTL1, ANKRD29, ANKRD42, ANOS1, ANTXR2, AP1S3, AREG, ASAP2, ATP10A, ATP10D, ATP11A, ATP1B1, ATP7A, ATP8A1, BACE1, BANK1, BEND7, BLTP3A,
BMERB1, BMI1, BRPF3, C18orf54, C1orf115, CASK, CATSPERT, CAV2, CD40, CDCP1, CDON, CEMIP, CEP164, CHORDC1, CILK1, CLDND1, CLIP4, CMTR1, COLGALT2, COMMD3-BMI1, CPOX, CRYBG3, CTNNBIP1, CUL1, CYP1B1,
DDX10, DENND11, DHRS3, DNAJB6, DNAJC11, DNAJC16, DOCK4, DOCK9, DYNC2I1, EEF1A2, EHBP1, EMB, EMP1, ENDOD1, ENPP4, EPB41L5, EPS8, ESAM, ETV1, EVI5, EXOC2, EXOC3, FAM114A1, FAM168A, FAT4,
FGD6, FKBP5, FMN1, FPR1, GALNT10, GALNT11, GALNT18, GALNT2, GALNT3, GALNT5, GBP1, GBP2, GFOD3P, GLUL, GNG2, GULP1, H6PD, HSPA4L, IGFBP4, INTS4, ITGA2, JCAD, KCNQ5, KCTD20, KDM5C,
KIAA0319L, KIAA1217, KIF13B, KIF1B, KLHL4, KMT2C, LAMA3, LANCL2, LBH, LIG3, LMBR1, LMLN, LPXN, LRRFIP1, LRRN1, LTBP1, MACF1, MAGI1, MAGI3, MAL2, MALL, MAP4K4, MAPK13, MET, MFN2,
MFSD11, MIA2, MICAL2, MMP14, MMP16, MMUT, MPDZ, MRAS, MTMR8, MTOR, MTUS1, MUSK, MXRA8, MYADM, MYH10, MYO10, MYO5C, MYO6, NALCN, NBPF1, NCAPD3, NCAPG2, NCEH1, NDRG1, NEGR1,
NES, NPC1, NRP2, NUB1, NUMA1, OAS2, OGDH, OSBPL10, OTULINL, PBX1, PCDHB13, PCDHB16, PCDHB2, PEAR1, PGD, PLAT, PLCE1, PLEKHG4B, PLXNA2, PLXNA4, PODXL2, PPME1, PPP1R9A, PRICKLE2, PTP4A1,
PTPN13, PXK, RAB3D, RALGAPA2, RBM47, RCAN3, RCSD1, RDX, RHOBTB3, RINT1, RPS6KA2, RRBP1, SAMD9L, SC5D, SCD, SCNN1A, SDC3, SDHA, SDR16C5, SERINC5, SESN3, SHANK2, SHC3, SIPA1L1, SLAMF7,
SLC37A2, SLC38A4, SLC39A7, SLFN13, SMIM14, SNX19, SORL1, SPATS2L, SPDEF, SPTAN1, SRPRA, SSU72, STK38, SUN1, SYT2, SYTL2, TAB3, TAOK3, TBXAS1, TCP11L2, TDP2, TMEM131, TMEM135, TMEM163, TNFSF10,
TNS4, TSPAN9, TSPOAP1, UBE4B, UBR2, UBR4, UCP2, UGP2, UNC13B, USP15, VEZT, VPS13D, VPS35L, VPS54, WDR19, WWC3, XK, YAP1, ZBED10P, ZFAND3, ZHX1, ZNF132, ZNF702P, ZPR1, ZSCAN30

Set: Transcript Stability Measurements Mda-Lm2 GSE49608 1
Study: GSE49608
